# CRCGN017_MCF10A.TP53.M_24H:D21

Organism: Homo sapiens
Source: Harmonizome dataset Carcinogenome Chemical Perturbation Carcinogenicity Signatures
Set type: small molecule perturbation
Association: gene-small molecule perturbation associations by differential expression of gene following small molecule perturbation
Measurement: gene expression by L1000 assay

2-aminofluorene 11.02 um perturbation at 24 h in MCF10A.TP53.M (Carcinogenome)

Increased expression (9):
SNAP25, ADO, ANO10, UBR7, PHKA1, VGLL4, GATA2, MSRA, CDK19

Decreased expression (9):
PHKG2 PCNA TSPAN4 SMNDC1 HSPA1A PLP2 CDS2 FASTKD5 CDKN1B
